Organism: Homo sapiens
Source: Enrichr library LINCS L1000 Chem Pert
Set type: genes differentially expressed after treatment with a drug or compound
Resource: https://clue.io/

Up-regulated or higher (145):
ALG12, ZNF816, FAM13B, SH3BP5, NR0B1, BCL2L10, HECW1, CT62, CA4, FAM171A1, CNTNAP2, RNF34, APOC4, INVS, SYK, APOE, BMP7, KAZALD1, PMM2, UNC93B1, TRAP1, UBQLN2, HLA-C, DDX18, ADAM23,
GNAT3, FUT1, DDIT4, NPDC1, RHO, CDH3, JAK3, FBXO9, UTP14A, GRID2, HDAC6, PTGES, ASB6, GAPDH, KRT5, BCL10, SMC1A, FN1, ELMO3, DTL, ASRGL1, FOXP3, HEATR1, ACSF2, HSPH1,
TMEM50A, PSMF1, KCNK1, BIRC5, ADCYAP1, ANKRD17, MELK, OXSR1, CGGBP1, APOOL, BDH2, BRCA2, TACC2, ANP32A, APEH, UBE2C, KIF5C, CCT8, BCR, CDK13, HIGD1B, C2CD5, FOXRED2, CAP1, KIF1B,
OR2B2, GSC2, VWA7, TRIM13, GTPBP1, GTPBP8, DNASE1L2, ZNF814, ABCA1, TFPI, DPM2, DCTD, ASGR2, GREM2, ZNF813, CTF1, ANXA11, ACTG1, NR0B2, RBM15B, ARHGEF3, CFH, DPYSL3, CD58, CCL25,
EFNB2, PTK2B, PSMB5, HLF, SLC27A3, OSBPL7, CEP83, ESR1, PLK1, INO80B, DPY19L1, ATP2B1, CEBPE, GNAT1, HSD17B11, ADH5, KCNK7, SNCA, DYRK2, OTULINL, CDHR1, CCDC144A, ERLIN1, CCDC106, ALDH1L1,
CCR9, EDRF1, CASP1, AP2S1, CAMSAP2, HNF4G, GTF3C2, CAV2, GYS1, CYP3A4, EDA, MVB12B, DCAF10, PLS1, ARF6, ACTL7A, COL1A1, ANAPC5, SYNGR3, OGT

Down-regulated or lower (216):
DNAJC9, HOXC5, PIGB, ENPP1, RECK, TENT4A, RETREG2, ELAVL4, CDC14B, CA12, PRCP, CTDSP1, DCUN1D4, GORASP2, HAX1, PDPK1, ARHGAP28, CDC14A, C6orf62, SNHG20, TCP11L1, CD27, FNDC4, XK, MAPKAPK2,
ACAA2, PUM2, GNAI3, CCNC, HMGCS1, DRAM1, ANAPC5, PSMG1, NIBAN1, GALE, ABCC6, CCDC81, AKT1, TP53BP1, GBE1, AGPAT4, GPLD1, DFFB, BCLAF1, DAAM2, DDAH1, CCHCR1, BTC, TSC22D3, P4HA2,
CPA2, FLAD1, CD7, DCK, ACOX3, BIRC2, RBCK1, ACAT2, DDX3X, NPR1, APMAP, DNAH3, COL2A1, SLC5A6, LYRM1, HAUS7, CNOT8, RADX, COX7C, SSBP2, RGS2, CTDP1, DMPK, RPA1, FDFT1,
KIAA0509, SNX6, NOS2, OGFRL1, NKAPD1, CD55, ERAL1, SATB1, IL22RA1, FTSJ1, CCND2, OXCT1, ANXA10, CDK2, CHD7, ETV6, APC2, PPIA, COPB2, CILP, CREBL2, INTS9, IDH3A, C22orf31, PPFIBP2,
B4GALT7, NFATC4, NOP14-AS1, DRD1, COX7A2, GABBR2, GINS1, ARHGAP33, HLA-DRA, CALM1, TSKU, DPYD, CD3E, RREB1, FBLN2, NAXD, CALR, ABCF2, CCDC59, REEP4, DKK3, NALF2, KCNJ16, HBS1L, COPE,
PDE4DIP, HTT, CFLAR, TEAD3, C14orf93, ATP5MJ, IDH3G, NPR2, CMA1, NOTCH1, CASQ2, COPZ2, CYP21A2, DECR2, MYO10, CHML, ABCC3, CEP135, ARHGAP32, BUB1, P2RY2, IQCH, ST3GAL5, COX5A, MPP3,
YKT6, ESS2, KLHL22, EMC8, DEK, CBFA2T2, CCND3, PPIL2, GMNN, EPS8L2, CNOT4, NUP133, ADAM17, TRIM2, COCH, NR2E3, EIF5A, NAV2, CLPX, AKTIP, TMEM230, ODR4, COPZ1, APPBP2, JMJD7,
CREB1, NPEPL1, GOLPH3, EIF3M, CRYBB1, NUS1P3, ERBIN, INKA2, PSMC4, ALG6, CCL18, HBB, ADAM18, P2RY14, POP4, AP3D1, GRN, ATF7IP, ARL4D, COPS8, ALPL, CLEC7A, C11orf71, GHR, ANGEL2,
HEBP1, IGFALS, APIP, SPAG7, GTF2E2, CHRNA4, KCTD12, PTPN13, DUSP4, ELOC, PPID, TGFB1, ANXA11, CDKN2D, XBP1, CENPE

Gene list: CPC006 HA1E 24H-chr 2797-80.0
